BOP1
Homo sapiens, Harmonizome dataset CM4AI KOLF21J CRISPRi Gene Perturbation Atlas

block of proliferation 1.  (NCBI Entrez Gene Database, 23246)

Set type: gene perturbation
Association: gene-gene perturbation associations by differential expression of gene A following perturbation of gene B
Measurement: gene expression by RNA-seq

Increased expression (290):
GJA4, BTN1A1, FABP1, PGAM4, MUC6, GLUD2, PCDHB1, PCDHB9, TNNI1, NOXO1, NOD2, SGPP2, OR2AG1, GNLY, ADCK5, HPCAL4, HRH4, FAM187B, PLEKHG7, NOTO, OR11H4, TXLNB, NR1H4, SLC6A3, MAP3K7CL,
FGD3, FAM167A, MS4A4E, KCNJ9, PDE7B, SLC39A12, PTGS1, LGALS4, MYO1G, C2orf78, MYL5, FAM181B, TNFSF4, TLDC2, FGF6, FAM161B, BTBD16, BMP3, PRDM16, MMP27, SYCP3, LBP, MYOM3, RFPL3, RGL4,
CA9, WDR5B, GLRA3, NPIPA3, NPIPA7, SPINK13, B3GNT9, ACADL, CFHR3, HSFX3, MYORG, GPAT3, ZNF726, FDXACB1, UNC5CL, PKD2L1, LMNTD1, ADRB1, IGSF22, TMEM40, ASB2, BDKRB1, H3C1, EPOP, LOC112694756,
CIMAP1D, C17orf113, RAMACL, SMIM45, GNG5B, CTXND1, CCNP, FLACC1, SPATA46, C1QTNF12, CBLIF, PLAAT2, GC, WNT16, TPTE, DTX4, CATSPER3, CBLN3, CLIP4, PCDHB11, PCDHB12, OAS3, DNAI2, RGS9BP, HHEX,
MS4A6E, REC114, SLAMF1, NPFF, DOK7, FCMR, SPATA22, SYT15, MROH5, COX8C, FRK, SAMD10, BLNK, MTMR11, S100B, PRR4, NTRK1, MNX1, PRSS51, BPIFB3, FJX1, WFDC6, WFDC8, SLC6A13, TAF7L,
CDH10, CLEC4D, HSD17B2, FIBIN, DRD2, F11, AQP3, KCNS1, TCF21, MAGEB17, CHRFAM7A, ZP1, DUSP26, PCDHGB4, CCDC154, CTF1, AKR1B15, SLC13A5, CLDN34, PHF6, TMEM139, AGXT2, PSG3, TMPPE, QRFP,
CDH22, ORM2, MYADML2, TSPAN16, PACRG, NPY2R, ZPBP, GJC2, ART1, PLCD4, OCA2, ALOXE3, DHH, SSC5D, PLA1A, KLK13, FBXO47, CPA1, TPPP2, NTN5, GPR68, INCA1, GCNT3, NUTM2A, GPRC5D,
EPX, LPO, DDX4, SLCO1C1, LAMP3, DNAH8, GH2, CMPK2, LANCL3, LTB4R, PF4V1, POPDC2, GPNMB, NNMT, POTEF, AGR2, ANKRD33, SLC24A5, SLC30A10, ASCL5, GREM2, GLT6D1, PIK3R6, DCTN3, TCF7L1,
CCM2L, CSRNP1, NCMAP, TMEM233, PLXNA3, RIN3, TNFRSF10B, XDH, SLC25A38, ZNF559, DKK2, MATCAP1, DNM3, ARRDC4, JUN, NODAL, ABHD14B, SPATA17, MORC2, NMNAT1, TMTC2, MIB1, PKM, FMO1, LOC122526780,
ABCC6, GPRIN1, CLPSL1, NLRP7, CFAP53, RTP1, PLAT, DACT2, GFRA1, CBFA2T3, TMEM236, SPAG1, CAMK1G, PDCL2, KCNH8, ARHGDIG, RHBG, PHF8, DNAH6, CDHR1, UBE4B, ARMCX6, SCIMP, PGBD1, NAA20,
FN3KRP, DPCD, TUBGCP5, PAICS, CCT2, RNF180, RGS17, WDR6, SURF6, EAPP, SLC35F4, ZWINT, OTUD4, CRACR2A, SRPRA, SUCLG2, EEF2, CLPB, HDHD2, MAP3K6, LIPT2, LRRC49, PRR7, SALL4, PIGW,
KMT5C, ZNF549, BSDC1, PLEKHA4, ANKRD11, LNPK, RUSC1, CUEDC2, H1-0, AMIGO2, CRYBG1, TEKT3, ANKRD36B, GPR82, CSNK1D

Decreased expression (141):
SLC60A1 CACNA1I CSMD3 DPYD TRIM73 BAAT B3GALT2 BCO2 PLA2G15 GRM2 RASGRF1 ZC2HC1C NFE2 ACADS SLC25A44 TOMM40L SFN TRPC3 CYB561D1 IFT70A H2BC26 SPACDR CFAP157 PNMA8B YPEL4
HSPA12B SLC10A1 HCN2 FER1L6 ABCC2 PDE6G PARP9 ALOX12 CYP2A13 ZNF467 ZMYND15 NOX3 KLK14 CNTNAP1 DAGLA CD200R1 PTCH2 GRIN3B PCSK4 NKAIN2 SLC51A BCAN EDC4 WFIKKN1 AFAP1L1
KLHL11 L3MBTL3 CNTNAP3B PDZD8 SSH2 FBLIM1 GOLGA4 RAB5IF HK2 FKBP7 SLCO4A1 PHOSPHO2 ECH1 ALKBH6 BSN DIRAS1 TMEM17 CST6 MYOZ1 H2BC17 EMD TMEM97 ZNF195 RBKS NFYC
ZNF572 SP140L CDAN1 MAPK12 LAMC3 UBOX5 GORAB WDR18 FANCD2OS H4C8 WFDC3 RHOBTB2 UBE2L3 ERCC3 CRABP1 HTR2B CMC2 MFSD8 SYT13 RAC2 FANK1 SLITRK4 LRP11 STIP1 CXCL17
VPS13D USP22 POLR3C ADAMTS20 ESRRB LYSMD2 ZNF345 DHRS3 RHOBTB1 ELF2 FAM184B ZNF283 B3GAT3 SPAG9 KBTBD4 RAD21 HS3ST5 HLA-E PDZD11 MTCH1 NAT10 NUP210 PLA2R1 PRPF39 SPRY4
ARG2 MAP3K5 VEPH1 CA14 TPM2 MRPL36 MTLN NUP85 ZNF385C ADCY10 DGKG HMCN1 DCLRE1B TSR1 GOPC RHBDF1
